Gene list: Characterizing 3T3-L1 Altered Dnmt3A GSE104508 1
Species: Mus musculus
Database: Enrichr library RNAseq Automatic GEO Signatures Mouse
Study: GSE104508
Set type: genes differentially expressed between conditions of a GEO RNA-seq study

Up-regulated or higher (250):
Vcl, Egln3, Top2a, Hspa5, Mthfd1l, Cd109, Kdm4b, Nfkb2, Klf10, Kitl, Id3, Kdm3a, Tmt1b, Pdk3, Ranbp3l, Acta2, Hmox1, Sdc4, Socs2, Egr1, Gm7336, Eno1b, Eno2, Id1, Eps8,
Col6a3, Anxa3, Osmr, Cish, Gpr35, Timp4, Has2, Ptx3, Nrcam, Tagln, Vim, Tmtc4, Gm5537, Thbs1, Ier2, C3, Lpl, Ttn, Tsc22d2, Gm13394, Gpc6, Nrip1, Xbp1, Scarb1, Fbln2,
Ppp1r3c, Ptpn12, Timp1, Fos, Ahnak, Trib3, Plp2, Capg, Peg10, Nudt4, Grem1, Sec23a, Mcm5, Lgals3, Rpl12, Apcdd1, Pcdh9, Fosl1, Tnc, Abcb1b, Lbr, Hp, Atoh8, P4ha2, Flna,
Pak1, Gm7293, Irs2, Gys1, Bltp3b, Il1rl1, Slc5a3, Gbe1, Nfkbie, Junb, Actb, Trp63, Fndc3b, Nrg1, Klf6, Uhrf1, Ccn1, Filip1l, Sbno2, Fat1, Dusp5, Clcn5, Ccdc80, Pkp4, GM10800,
Arrdc3, Atf3, Zyx, Ghrh, Tnfrsf12a, Pals2, Pgam1, Mxi1, Map4k3, Maff, Btg1, Slc1a3, Hcar2, Nab2, Apln, Mapk1ip1l, Spry4, Angptl4, Epha2, Plk2, Nr1d1, Pgk1, Nabp1, Hmga2, Actg1,
Prlr, Ifrd1, Arhgap29, Bsg, Csf1, Slc25a25, Kctd15, Tubb6, Plekha2, Foxf2, Nfkbiz, Arid5b, Basp1, Slc1a4, Myadm, Zeb2, Mapk6, Dram1, Ankrd1, Slc2a1, Casp4, Mif, Cxcl12, Ppp1r15a, Scd1,
Ets2, Adipor2, Tbc1d8b, Egln1, Tubb5, Arrdc4, Selenbp1, Spidr, Ereg, Slc4a7, Anxa8, Pak3, Rock2, Cited2, Tgif1, Anxa2, Rbpj, Sbsn, Mki67, Pim3, Ptgs2, Fam110c, Hells, Slc7a11, Ca9,
C9orf72, Cebpd, Mcm6, Vcan, Slc7a1, Cpd, Cd44, Pfkl, Resf1, Fam162a, Tpm4, Anln, Prps1, Ak4, Acly, Sema3g, Ccl2, Ldb3, Srf, Loxl4, Relb, Atf1, Serpine1, Trib1, Pdk1,
Eno1, Itgav, Nrn1, Cxcl1, Phldb2, Hspa1b, Ell2, Prelid2, Erlin1, Skil, Gadd45b, Igf1, Pcdh19, Aldh18a1, Tlcd2, Lrg1, Sacs, Arhgap5, Kctd12b, Grem2, Gpr15lg, Cacna1g, Ero1a, Gapdh, Ier5,
Btg2, Birc3, Bnip3, Slc7a5, H1f3, P4ha1, Zfp36l2, Htra3, Chsy1, Myc, Steap4, Myof, Ccnd1, Egr2, Smad7, Ugdh, Slc25a34, Lamb3, Dusp1, Ldha, Zfp36, Trim47, Plpp3, Rasl11a, Phkg1

Down-regulated or lower (250):
Dock9, Lum, Gcdh, Herc6, Acaa2, Ifi44, Parp9, Col10a1, Slco2b1, Dtx3l, Rigi, Gvin2, Mpv17l2, Igsf10, Appl2, Igtp, Gm15433, Mpeg1, Igf2r, Rsrp1, Ak2, Gbp10, Psmb10, Ifitm3, Sdhb,
Tbc1d20, Qsox1, Cox8b, Gbp2, Cst3, Mfap4, Csprs, Parp14, Pdgfra, Laptm4a, Adar, Ifi27l2a, Irgm2, Aspa, Ctsd, Gabarapl1, Comt, Tgfbi, P2rx4, Foxo6, Ivd, Zcchc24, Klhdc10, Gsta4, Cmpk2,
Gbp6, Stat1, Gpr146, Ermp1, Helz2, H2-T22, Slfn8, Dpt, Cyp4b1, Atp5f1b, Add3, Aco2, Col11a1, Atp5f1a, Mtch1, Gas6, Dcn, Adamts6, Rtp4, Iigp1c, Ifi27, Rsad2, Irf7, Fcgrt, C1ra,
Eya1, Ppargc1a, Mgp, H2-T10, Samd9l, Trim12c, Creg1, Oas3, Mx2, Xaf1, Tmem120a, Twf2, Zbp1, Dhx58, Ptn, Sema3a, Slfn2, Capn6, Lgals9, Gm12250, Akr1c14, Fstl1, Sema3c, Ifih1, Ldhb,
Idh2, Psmb9, Gpsm1, Ifi47, Mylip, Prdx6, Ezh1, Gbp7, Olfml3, Gys2, Myo5a, Xdh, Sord, Cmtr1, Acacb, Agpat2, Acads, Tgm2, Acat1, Dtx3, Pald1, Gsn, Ifi35, Chpt1, Ces1d, Pyurf,
Itpr2, Akr1b1, Pbxip1, Slc40a1, C1rb, Idh3a, Sp100, Ddx60, Ogfr, H2-T5, Tbc1d16, Tap1, Lamp1, Ifit1bl2, Usp18, Suclg1, Egfl7, Gpd2, Steap3, Mxra8, Mmp11, Parp12, Slc6a6, Phf11d, Stat2,
Pcolce, Uba7, Glul, Gm2619, Apol9b, Tapbp, H2-T23, Thrsp, Agrn, Snn, Col4a5, Ly6a, Acadm, Gxylt2, H2-D1, Pdxk, Oas1g, Aspg, Gm6644, Fh1, Ctns, Rin2, Ralgds, Mturn, Ifit3,
Znfx1, Ephx2, Sema7a, Nlrc5, Zhx3, Gbp9, Got1, Pnpla7, Irgm1, Bst2, Gpam, Ctsz, Apod, Apol9a, Iars2, Uap1l1, Dpep1, Ly6e, Ldhb-ps, Gbp3, Amdhd2, Mmut, Pik3ip1, Slc25a42, Lix1l,
Arhgdib, Cped1, Tmem140, Lgals3bp, Sned1, Aifm2, Tap2, Ifi30, Rorc, Ctsk, Oas1a, Ucp3, Cdkn2c, Vcam1, Bcat2, Mmp13, Itgbl1, Tspan17, Ifit3b, Mrc2, H2-T11-ps, Dpp7, Ifit1, Isg15, Mmp2,
Colec12, Abhd14b, Nupr1, Acaa1b, Oas2, Dgat2, Srpx2, Oxct1, Cgnl1, Ogn, Rnf213, Gm7609, Tfrc, Col3a1, Akt2, Trpv1, Iigp1, Oasl2, Itm2b, Parp10, Hexa, H2-K1, Trim30a, Cldn15
